# SIRT3_KO_GDS4058_454_mouse_BROWN ADIPOSE TISSUE

Organism: Mus musculus (genes given as human orthologs)
Source: Harmonizome dataset GEO Signatures of Differentially Expressed Genes for Gene Perturbations
Set type: gene perturbation
Association: gene-gene associations by differential expression of gene A following perturbation of gene B
Measurement: gene expression by microarray

Increased expression (237):
NPAT, NEK5, FILIP1L, TNFRSF8, INHBB, MMP12, DGKE, WDR53, APOLD1, KLF4, CDO1, EMP1, PLAUR, AUNIP, BCL3, SRBD1, PTGDS, TLCD2, SPRY2, SPATA18, ROPN1L, SIRPA, HAX1, CCN2, MCM3,
TNFRSF12A, ACTB, LEP, MAP7, HBEGF, SERPINE1, TNFAIP6, RCAN1, JPH4, EGR3, EZH1, CHRNB1, ST6GALNAC1, IRGM, LUC7L, EPAS1, PPP2R5B, TUBB2B, ZEB2, PTX3, ADI1, L3HYPDH, SLC24A1, SGK1, DTNA,
MYF6, ACAD10, ANKRD13C, ACACA, XIRP1, RAB2B, TLCD3B, ASRGL1, CHM, TMEM71, VANGL1, ACBD6, IER3, EHHADH, TMLHE, DACT2, FOS, ZSWIM6, ITIH5, SBNO2, TOX4, SLC6A17, RCC2, SEPTIN3, CIB4,
ILKAP, ITGAX, GRB7, ID3, ITGB5, DHDH, KLF6, PLEKHO2, RARRES2, FGF2, DUSP4, ICE1, MED4, LMCD1, THBD, ADRB1, AMPD2, UBA6, MAP2K7, S100A4, HEPHL1, CDHR5, SMPD3, CAMTA1, BRPF1,
GAS2L3, VASN, SYT3, ADPRHL1, GEMIN5, UBP1, SGMS1, CXCL2, SPRY4, SPP1, FN3K, ADAMTS9, ACSL5, EFNB3, TPX2, MYC, BRD7, AKAP12, CISH, PDE12, ARHGEF9, PHF21A, NENF, BFSP1, AHNAK2,
DUSP10, PTH1R, ALPK2, SHC4, EPS8L2, SULT6B1, SSTR4, TFR2, MEDAG, AMMECR1, ATP1B2, CD300LB, ZNF496, TP53, MECOM, FRK, OVGP1, DLK2, CIZ1, GATAD2A, ZC3HAV1L, MSLN, UBE2E1, MRPL28, SMAD6,
CNKSR1, MGST2, KIAA0232, UTP15, ERAS, PTGER4, NAP1L4, CCL13, SUSD3, COPS4, MSS51, TMEM184A, FOSL2, PRORP, TM6SF1, SLC38A4, LANCL3, RAB6B, FGL2, SEMA4D, GRTP1, ME1, KLF2, ATF3, NGFR,
OTUD1, RELL1, S100A6, SOCS3, ITGB7, CACNA2D2, LETMD1, TFPI2, DKKL1, FADS3, ALOXE3, ANO8, BPGM, ICAM1, MPZ, PANK3, PI4KA, ADAMTS1, SMAD7, BLMH, GPRIN3, LGALS3, TGFB3, ZNF711, PPP2R2C,
TUSC3, ARC, KPNA6, CAPN6, ACOT4, CD44, SELP, OR52A1, RASSF5, CCND1, KIAA0319L, SERTAD1, CUL3, SNCG, LCN2, CRYAB, RND3, GASK1B, FLT4, CCDC57, FABP5, IL6, TMEM114, OTULINL, GADD45A,
RRAD, VPS37B, CD83, BBX, THBS1, GDA, GARIN4, PTN, IL33, LRP4, DBP, VGLL3

Decreased expression (225):
ABCA6 ABT1 ACTA1 ADAMTSL3 ADARB1 ALAS1 ALMS1 AOC3 ARL15 ARRDC2 ARRDC3 ASB15 ASTN1 ATF5 ATP2A1 ATP6V1H BCAT2 BCL2 BCL6 BLOC1S6 BTC C3 CACNA1S CACNG7 CAPN2
CARMIL3 CASKIN2 CASQ1 CCDC124 CCT7 CD226 CD96 CENPW CEP78 CHERP CIMIP4 CKM CLCF1 CLCN1 CMTM3 CNTN2 CNTN4 COPS9 CPA3 CPN2 CPTP CREG2 CSE1L CTH CYP8B1
DCAKD DDIT4L DHTKD1 DUSP11 ECD ECE2 ECH1 EEF1A2 EFCAB7 EGF ETV6 FAM20C FBXO32 FBXO42 FHIP2A FRRS1L FSCN2 GABRA4 GALNT6 GAS1 GDAP2 GDPD5 GGA1 GJC2 GNPDA2
GP6 GTF2F1 H19 H3C3 HMGXB4 HOXC10 HPCAL4 HSD17B1 HSD3B1 HSPB7 HTT IBTK IFI35 IL34 IPCEF1 IRF4 ISCU ITGA4 ITGB1BP2 KCMF1 KCTD11 KLF15 KYAT1 LHX8 LRATD2
LRP2BP LTO1 MAFB MALT1 MAVS MAX MC5R METTL21A MFSD2A MPP7 MRPL30 MUC5AC MYBPC1 MYBPC2 MYCBP2 MYH1 MYH4 MYH7 MYL11 MYL2 MYLK2 MYLK4 MYOM1 MYOT MYOZ1
NBEA NDUFS1 NEB NELFA NET1 NEURL1B NKIRAS1 NKX1-2 NR2C2AP NUDT14 NUDT5 NUPR1 OPRL1 ORC4 OSBPL10 P4HA2 PABPC5 PAK1 PCCB PCDH15 PCDHB15 PDE4A PDSS1 PHACTR1 PHYHIPL
PLEKHF1 PPA2 PPP1R3C PRDM11 PTAR1 PVALB PYGM RAB5C RASD1 RBM42 RBPJL RCBTB1 RGS2 RHO RNASEH2C RPL3L RYR1 SAPCD1 SCN3A SENP2 SERINC1 SERPINB4 SF3B4 SFRP2 SH2B1
SHQ1 SLC15A2 SLC22A12 SLC25A27 SLC2A9 SMAP1 SMARCA4 SMURF2 SNTA1 SPAG4 SPN STEAP4 STOML3 SVEP1 TBR1 TECTA TJP3 TLR7 TMEM131L TMEM52B TMEM59 TNNC2 TNNI2 TNNT1 TNNT3
TNPO1 TP53INP1 TPM3 TSPYL4 TST TSTD2 TUSC2 TYW3 VAPB VGF VIPR2 VRTN WDR1 WFS1 XRN1 YAE1 ZBTB34 ZBTB43 ZCCHC7 ZDHHC18 ZDHHC8 ZFX ZIC1 ZIC4 ZNF146

Study: GDS4058
Link: http://www.ncbi.nlm.nih.gov/geo/query/acc.cgi?acc=GDS4058
